Tbx1 (DataSet_11_154)
Mus musculus, KnockTF

Method: differential expression after knockdown or knockout of a transcription factor or cofactor; direction is not given

Most changed genes, in the source's order (500):
B3gat2, Cd209c, Defb5, Csf3r, Gm12130, Slc15a5, Cyp4x1, Ttr, Abca6, Zfp735, 4933401D09Rik, Myom3, F12, Ankrd55, Plac8l1, Bpifb2, Pdcl2, Cxcl5, Mcpt2, Hpx, En2, Chp2, Cmklr2, Smco2, Ifna5,
Klrc2, Ltc4s, Reg3a, Scgb2b27, Nccrp1, Zcchc13, Mdga1, 3200001D21Rik, Vmn1r49, Spink12, Clrn3, Tektl1, Svs4, Lypd5, Mx1, 1600025M17Rik, Siglecl2, Clec2i, Cyp11b2, Duxf4, Itga7, Prss21, AI847159, 9530036O11Rik, 1700018F24Rik,
Gm19434, Sult1e1, Pah, Bpifa2, Il4i1, 4930545H06Rik, Sstr1, Sftpd, Otop2, Socs1, 1700008P02Rik, 4930550C14Rik, Fgf21, Kif2b, Snx31, Klra15, E330020D12Rik, Or10a4, Lactbl1, Rdh16, 4933417O13Rik, Klrc3, Erbb4, Dmbt1, Adh6-ps1,
Or10d5j, Foxa2, Ccdc63, Oxgr1, Slc22a7, Adgb, Gm13752, Krt33a, Fbxl8, Gm8709, Krtap13-21, Jakmip3, Slc36a2, Cd48, Tac1, Sox30, Hrh3, Lhcgr, Krtap19-1, Cdsn, Anxa13, Clu, 9230102K24Rik, 2310043L19Rik, Cyp4a12a,
Magea4, 2200002J24Rik, Iqsec3, Ano8, Olig3, P2ry13, Vmn1r43, 4930413E15Rik, Slc22a14, 4930511A02Rik, Galnt9, Ccdc54, 1700022A22Rik, Mag, Cst5, 2310034O05Rik, Vmn1r46, Fmo3, Rasal1, Gm15850, Prl8a9, S100a4, Cyp2d34, Dhrs2, St6galnac1,
Cmya5, Lgals6, Keg1, Wfdc15b, Clec4a3, G6pd2, Cldn19, 7420700N18Rik, Ceacam12, 4933429O19Rik, Dusp21, Ins2, Smco1, Cacng3, Ifna2, Zan, Klk1b27, Arl13a, Ins1, Elane, Itgax, Mettl21e, Myoz2, Wnt1, Rnf186,
Gsdmd, Cpa5, Kcnmb1, 4933405O20Rik, 1700010B08Rik, 0610005C13Rik, Lrrc72, Gucy2g, Enthd1, 1700034E13Rik, Akap14, 2410017I17Rik, 1700092E19Rik, Krt76, S100a14, 4933430N04Rik, Cst7, AY074887, Tcstv3, Pkdrej, P2rx1, Lyz3, Wfdc18, Gsdmc2, Aqp7,
Krtap4-7, Dio1, Ngp, Tectb, Capn11, Gpr165, Slit1, Itpripl1, Agtr2, 4930480E11Rik, Batf3, Ciita, 4933427E13Rik, Pde6a, Cidea, Fscn3, Tdrd1, Havcr2, Clec1a, Foxn4, Pcdhb13, Defb21, A630001G21Rik, Defb7, Ankrd33,
Txk, Il20ra, Krtap22-2, Papln, Krtap6-7, Il3, Defb8, Pla2g4f, Ankrd66, Krtap5-3, Tmem232, Spink4, Hsh2d, Krt86, Ces2b, Chd5, Scnn1g, Ly9, 4930519D14Rik, Gm2762, 4930543E12Rik, Gcgr, Krtap19-3, Zdhhc25, 4930417O22Rik,
Treh, Tgm6, 4933430H16Rik, Akp3, Syndig1, Or55b4, Cst8, Pgpep1l, Six3os1, Ccdc110, Tex19.1, Pparg, Smr3a, Cct6b, Hs3st4, Rp1l1, Gdf3, Mrap, Dnajb7, Fbxw13, Map3k8, Khdc3, Ang2, 4930426L09Rik, Tex29,
Cdx1, Ceacam9, Xkr6, Hmgb4, Vmn1r44, Tex13a, Glt6d1, Calb2, Morc2b, Ghsr, Or6a2, Serpina5, Hoxa1, Rxfp1, C4bp, Clec7a, Acot5, Xdh, Pdcd1lg2, Gm19461, Krt25, Ppp1r27, Slfnlnc, Irs3, Amer3,
Them6, Baiap3, Rnf39, G530011O06Rik, Mtag2, Neu2, Atp12a, Ccl2, Cd96, Taar1, Adam32, A330049N07Rik, Acta2, Nrn1l, Fabp1, Krt6b, 1810008I18Rik, Sv2c, Ctsj, Pax5, Gbp2, Avpr2, A630012P03Rik, Krt5, Gpat2,
Cxcr3, Aqp2, Guca2b, Or13e8, Gjb1, Nxph2, Nkg7, Ugt2b36, Spata4, Tmco2, Dnase2b, 6330407A03Rik, Speer5-ps1, Pon1, Wnt8a, Ltb4r2, Ltb, Crygs, Siglece, Aqp9, Cabs1, Kcnab1, 1700012A03Rik, 4930488L21Rik, Asb9,
Tlr1, A4galt, 4930449E01Rik, Abcc2, Actn2, 1700084F23Rik, Trap1a, Prl8a2, Rhbg, Slc5a8, Ugt2b38, Slc45a1, Mc5r, 4931403G20Rik, Adra1a, Sh2d2a, Trhr2, 1700001K19Rik, 1700065I16Rik, G6pc2, Lrrc19, Serpina9, Asb15, Khdc1a, Krtap21-1,
Hba-a1, Ttbk1, Adamtsl4, Tbr1, AI506816, Krtap4-16, Prp2, Birc7, Fabp2, Cyp2c50, Cmtm2a, Dpep3, Cnpy1, Tll2, Rps16, Cyp24a1, Nlrp4e, Hoxb5, Lce1b, Pecam1, Pzp2, Dnajc5g, AA619741, Amtn, Klk1b1,
Prph2, Scarf1, Ctsg, Zscan2, Slc10a6, 4933433H22Rik, Lrrc38, Krtap6-5, Creb3l3, Prop1, Acrv1, Ttll6, Tfec, Hoxa9, Il1a, Rspo4, Prb1b, AW112010, Gm4792, Krtap26-1, 4930442J19Rik, Myh8, Sctr, Cacna1g, Ccdc150,
Cst6, Spmip5, Mmp8, Slc25a34, Csl, Gm4871, Vmn1r53, Gjb3, Lyg2, Cngb1, Trpc6, Htr5b, Cntnap1, Fstl4, Pom121l12, Casq1, Tpsab1, Mbl1, Dgki, Vwc2l, Upp1, Guca2a, Thsd7b, Obox3, Dnase1l3,
Gfi1, Sstr5, Hoxb13, Krt31, Kis2, Ctsw, Pitx3, Lrrc26, Hhipl2, 4933433F19Rik, C6, Slc34a1, Acnat2, P2ry6, A930017M01Rik, Cxcl17, S100a9, Hsd17b6, Capns2, Myom2, Nxph4, Glra4, Chst3, Epx, Eid3,
Cst12, Ccdc162, Cyp11b1, Htr3b, 5430421F17Rik, Tnfrsf13b, Sash3, Mgarp, Tex19.2, Chrm1, Agxt2, Ctla4, 4930591A17Rik, Nags, 1700006F04Rik, Gnb3, Pnliprp1, Actl6b, Muc4, A930001A20Rik, Cimip2a, Ankrd34a, 2410137M14Rik, Cst13, Gm6936,
Ushbp1, Gm4251, Klk12, Tas2r108, A430088P11Rik, Omt2a, Mycs, Caln1, Gkn1, Pxt1, 4921531P14Rik, Esm1, Krtap5-2, 4930480K15Rik, Abca8a, Dlgap2, Grp, Nrl, Fam228a, Hyal5, Clec12b, Rhov, Arhgef33, 1700085C21Rik, 2610035F20Rik
